CRCGN013_HEPG2_24H:J05
Homo sapiens, Harmonizome dataset Carcinogenome Chemical Perturbation Carcinogenicity Signatures

3,3'-dimethoxybenzidine.2hcl 2.51 um perturbation at 24 h in HEPG2 (Carcinogenome)

Set type: small molecule perturbation
Association: gene-small molecule perturbation associations by differential expression of gene following small molecule perturbation
Measurement: gene expression by L1000 assay

Increased expression (25):
- LCN2 (lipocalin 2)
- UBQLN2 (ubiquilin 2)
- STK10 (serine/threonine kinase 10)
- STIMATE (STIM activating enhancer)
- NOTCH1 (notch receptor 1)
- ABHD6 (abhydrolase domain containing 6, acylglycerol lipase)
- RRS1 (regulator of ribosome synthesis 1)
- C2CD2 (C2 calcium dependent domain containing 2)
- TBP (TATA-box binding protein)
- HLA-DRA (major histocompatibility complex, class II, DR alpha)
- NR3C1 (nuclear receptor subfamily 3 group C member 1)
- ABCC5 (ATP binding cassette subfamily C member 5)
- CHN1 (chimerin 1)
- LOXL1 (lysyl oxidase like 1)
- DDX42 (DEAD-box helicase 42)
- LYVE1 (lymphatic vessel endothelial hyaluronan receptor 1)
- SATB1 (SATB homeobox 1)
- LPAR2 (lysophosphatidic acid receptor 2)
- EAPP (E2F associated phosphoprotein)
- NOSIP (nitric oxide synthase interacting protein)
- CTSL (cathepsin L)
- TGFBR2 (transforming growth factor beta receptor 2)
- DYRK3 (dual specificity tyrosine phosphorylation regulated kinase 3)
- PGGHG (protein-glucosylgalactosylhydroxylysine glucosidase)
- PAF1 (PAF1 component of Paf1/RNA polymerase II complex)

Decreased expression (26):
ST6GALNAC2, CCNB1, ZNF586, PEG10, IARS2, MAP7, MAPK13, DHRS7, EGF, TM9SF3, HERPUD1, PRPF4, HLA-DMA, PPP2R3C, KDM3A, THAP11, PLK1, SOAT2, CD58, MTERF4, SCAND1, EIF5, USP6NL, NGRN, ZNF154,
MRPS2
